# AC-77-BC52_0.1uM

Organism: Homo sapiens
Source: Harmonizome dataset NIBR DRUG-seq U2OS MoA Box Gene Expression Profiles
Set type: drug perturbation
Association: gene-drug perturbation associations by differential expression of gene following drug perturbation
Measurement: gene expression by RNA-seq

Dose=0.1uM, 2-[4-[2-amino-4-(2-methylpropyl)-5-oxo-4H-imidazol-3-yl]-6-anilino-1,3,5-triazin-2-yl]guanidine (Novartis, 25055527)

Increased expression (3):
HSPB1, CST3, RPSA

Decreased expression (5):
- RPL11 (ribosomal protein L11)
- NFKBIA (NFKB inhibitor alpha)
- PPP2R2A (protein phosphatase 2 regulatory subunit Balpha)
- SMIM44 (small integral membrane protein 44)
- SAV1 (salvador family WW domain containing protein 1)

Link: https://pubchem.ncbi.nlm.nih.gov/compound/25055527
